# BRD-K35442564

Organism: Homo sapiens
Source: Harmonizome dataset LINCS L1000 CMAP Chemical Perturbation Consensus Signatures
Set type: small molecule perturbation
Association: gene-small molecule associations by differential expression of gene following small molecule perturbation
Measurement: gene expression by L1000 assay

Increased expression (262):
ADNP2, HNRNPU, BCLAF1, KDM3B, MGAM, RBM26, EP400, ATAD2B, FAT1, ENAH, NONO, AZF1, NID2, TCF7L1, TMEM131, NCOA1, EMSY, SRRM1, GSPT1, CEP68, CBX5, CEP350, RO60, TGOLN2, NCOR1,
ZNF638, RANBP2, PRRC2C, KHDRBS1, NOL9, PNISR, TUG1, DDX17, DDX18, MORF4L1, SMG7, PAK2, MAGI2, SON, CCNI, NBEA, HNRNPM, SENP6, UBE2Z, MTOR, GSE1, ATXN10, ROCK1, ZNF180, SREK1,
TRIP12, IMMT, PTEN, MAN1A2, PRKAR1A, SUPT16H, RREB1, PPP4R1, ATRX, ZNF287, TCERG1, CNOT1, TRRAP, HNRNPH1, NUP50, SETD1B, TOP2B, EIF4G2, DLG5, NUP153, SLTM, MYRIP, GTF3C2, SNX1, DNAJC13,
IBTK, ZBED5, ZNF750, TLK1, LOC155060, KTN1, C2orf68, ADNP, MSL2, DCAF8, TRIM44, COL6A3, SERBP1, ZC3H11A, DDX5, HNRNPR, MID2, KCTD3, SLC38A10, ANKRD17, COL1A2, FAM168B, ILF3, CDK2AP1, USP10,
PHLPP1, TPR, QRICH1, RAC1, NETO2, CRTC3, ATP6V0A4, U2SURP, RBL2, ARHGAP1, HNRNPUL1, CCNT2, KIF13A, FAM184A, PDS5B, ZNF280D, DGCR8, IKZF2, SORCS3, CHST10, GOLGA3, MAPK1IP1L, LINC01278, LRRC8B, CPLANE1,
CREBBP, RBFOX2, NHLRC2, NUMA1, CASD1, ZNF112, SATB1, PHF3, RRN3, DYRK1A, TTC28, USP47, TRIM24, NBPF10, ZNF518A, SMARCA2, RTF1, RASA1, SEMG1, OTUD4, SDCBP, CRIM1, REST, WEE1, ERBIN,
THAP12, NINL, EPS8L1, RTN4, ALMS1, FAM169A, C22orf46P, LMF1, ADAM22, MCM9, NF1, SLC22A3, CNOT9, KANK2, WBP11, NUCLEOLIN, MCM3AP, SLC20A2, ZNF532, SMR3B, RFX7, CMPK1, C2CD3, OR2B6, KAT2B,
PATZ1, IPO9, PHC1, CKAP4, ZNF43, THUMPD1, TMEM248, COL1A1, NEK9, SEC24B, PPP1R9A, SLC35E2B, KRT32, MBNL1, POLI, DNMT1, ZCCHC2, JAK1, YLPM1, ARGLU1, ASPM, RUNX2, TASOR2, SNRNP200, ZNF107,
ECT2, SVIL, MED13L, SRSF6, CPSF7, CACNB2, DALRD3, IGFBP1, ZBED4, AGO1, BPTF, REPIN1, SPG7, GNAT3, TMEM147-AS1, PABPC1, CUL4A, TRPC1, ZNHIT6, PHKA1, MAN2C1, ZNF235, ZMYM4, PRPF40A, SFPQ,
TOPORS, NASP, HNRNPA2B1, CYP24A1, PPIL2, PKD1P1, WDR6, ANP32E, HNRNPD, SLCO1B3, HMG20A, SOCS6, RSF1, LINC01963, KATNIP, MTCL1, ANKH, USP7, DEK, DDIT3, CLPX, BAZ1A, BICRAL, THSD7A, EIF4B,
NAA40, USP12P1, FOXI1, GNE, CA5B, SF3B1, SEMA5A, ARL4C, GDI2, OR52A1, IKBKE, ZFP2

Decreased expression (198):
NAA10, GET3, TMEM160, NDUFB7, ACOT8, SSR4, CINP, ZNHIT1, PQBP1, PIN1, GAMT, NDUFA3, CST3, RRAS, LAMTOR2, SH3GL3, SIVA1, C19orf53, ELOB, GATC, SIRT2, ZMAT5, LSM4, HAUS7, UQCRQ,
RPS6KB2, GJB1, LIN7B, TSPAN31, MRPS18A, MECR, ATOX1, IL10RB, EDEM2, LAGE3, CDK5, RABAC1, DNASE2, SERPINA1, PSMD8, CDKN1C, UQCR11, PFDN6, COX5B, ATP5MC1, CLU, FLRT2, PPID, SSNA1, GUK1,
EDF1, MOSPD3, AP1S1, UROS, ERI3, COPE, ATP5IF1, SCNM1, TSLIG2, RAB8B, EMD, NDUFB8, PSMG1, CARHSP1, KLHDC3, ERG28, YIPF5, BAD, MRPS15, NDUFS7, RAB4B, ISOC2, NENF, MED18, MXD4,
PLLP, FKBP14, KPLCE, ZFYVE21, DDA1, MAGT1, PCYT2, TBCC, LSM7, LY6H, CETN2, RTL8C, RAB32, MYRF, TMEM187, SERF2, TFPT, MOAP1, NDUFA8, GCDH, CHMP1B, AVPI1, PPP1CA, FANCA, COMMD9,
CAMK1, UBE2S, PSMD13, CTTN, CLDN18, BUD23, TUBB4A, ASRGL1, EIF3I, CCDC69, CLDND1, SLC10A3, IRAK4, TUSC2, GADD45GIP1, HUS1, SLC18A3, PHB1, EPHA4, TIMP2, TMUB2, CYP46A1, NCS1, CALM3, AHCY,
ARHGDIG, MCTS1, RNASEH2A, RBFOX1, LMAN2, LPCAT3, POP7, MED6, TSEN34, SNRPD2, MRPS12, OAZ1, RMDN1, SNAP29, ZNF576, CUEDC2, PDPN, MAG, FDPS, SYT5, LRRC42, FAM174C, ELP3, FER, CORT,
KLK7, TANK, DFFA, UBE2M, NEDD8, PSMC3, POLR2J, BRSK2, C21orf91, PNPLA3, RFC2, GMPPA, JAM2, NDUFS8, PKD1L1-AS1, THAP3, SDHAF1, LIN37, CTNS, ZNF79, ACAA1, VRK3, TST, CAV3, AOC1,
PSMC4, DNAH17, HMOX2, SREK1IP1, NPRL2, ATP6V0B, AGPAT2, IGFLR1, ICAM3, ZDHHC14, STON1, SPATS2, TTC1, EFCAB11, BST2, TRAPPC2L, CASP4, ANKRD2, JPT1, IDH3G, CDC37, TACO1, AIFM1
